# PCI-34051

Organism: Homo sapiens
Source: Enrichr library LINCS L1000 Chem Pert Consensus Sigs
Set type: genes differentially expressed after treatment with a drug or compound
Resource: https://maayanlab.cloud/sigcom-lincs/#/Download

Up-regulated or higher (249):
ABCC5, ACYP2, ADI1, AKAP8, ALDH3A1, ALDH5A1, ANOS1, ARAP2, ARHGAP32, ARHGAP44, ASAP2, ASPN, ATF5, ATP6V1E1, AUTS2, BCL7B, BID, BLNK, C1S, C2CD5, CA12, CA2, CA4, CALR, CAPN3,
CASP2, CCDC59, CCDC86, CD9, CDK2AP1, CDS1, CENPB, CEP350, CH25H, CHST1, CLCA4, CLDN8, CLEC11A, CLU, CNOT3, COBLL1, COCH, COL15A1, COL1A2, COL3A1, COL4A5, COL5A2, COMT, COQ10B, COX5A,
COX7A1, COXFA4L2, CRISP3, CRYM, CSNK2A2, CST3, CST6, CTSH, CYB5R2, CYFIP1, CYP4B1, DAB2, DBI, DCLK1, DDX10, DDX3Y, DIO2, DIP2C, DLG5, DLK1, DPF2, EAPP, EFCAB14, EHF, EIF1AY,
ELF5, ENOPH1, ENPP2, ERLIN2, EXPH5, FBXO21, FOXA1, FTH1, FUCA1, FXYD3, GALNT1, GALNT12, GALNT3, GAS2L1, GBE1, GJA1, GPM6B, GPNMB, GREM1, HEXA, HK2, HLA-DQA1, HLA-DRA, HMOX1, HNRNPL,
HPGD, HSPA14, HSPA4L, IGFBP5, IKZF1, IL13RA1, IL1RN, ING3, ISCU, KAT5, KCNJ2, KCTD5, KDM5D, KEAP1, KIF14, KIF5B, KIFAP3, KIT, KLHDC10, KLHL2, KRT13, KRT17, KRT5, KRT6A, LANCL2,
LIMCH1, LMO2, LMO4, LOX, LSG1, LTF, LUM, LYPD3, MAFB, MAP2K5, MBOAT7, MCCC2, MED1, MPC1, MPHOSPH6, MPZL2, MRPS35, MSRA, MUC5B, MXRA5, MYBPC1, NDRG2, NEBL, NID2, NKX3-1,
NPC2, NR1H2, NSFL1C, NTRK2, NUP50, NUPR1, PAN2, PARP2, PATZ1, PCNA, PCSK6, PDE4A, PDGFA, PDZD8, PEBP1, PER2, PGAP3, PHF10, PHKA1, PIP, PIP4K2B, PITX1, PLCB4, PLK2, PLPP3,
POLR2A, PPP3CA, PRAME, PRC1, PSCA, PSD3, PSMB3, PTER, PTS, PYROXD1, RALGAPA1, RANBP1, RBM34, RNASET2, RND3, RNH1, RPP38, RPS4Y1, S100A7, SACM1L, SAFB2, SAP30, SATB2, SCEL, SCUBE2,
SELENOP, SENP6, SERINC5, SERPINI1, SF3A2, SH3BP4, SH3YL1, SLBP, SLC2A10, SLC6A8, SLC7A11, SLF2, SMARCA2, SPAG7, SPARCL1, SPINK5, SPRR1B, SPRR3, SRRM1, ST7, STAM, STAR, STATH, SUV39H1, TBX3,
TCTA, TENT5A, TGIF1, TGOLN2, TIMP1, TLE5, TLK1, TMEM87A, TP63, TPSAB1, TPSB2, TRIM29, UBE3A, UBQLN2, UBR7, UFD1, USP9Y, UTP18, VEGFA, WDR7, ZBED1, ZCCHC14, ZDHHC11, ZIC1

Down-regulated or lower (247):
ABCG2, ACAA2, ACOT9, ACTG2, ADA, ADA2, ADARB1, ADGRE5, ADIPOQ, AKAP12, AKAP7, AKT3, ALDH1A1, ALDH1A3, ALDOB, ALOX5AP, AMIGO2, ANXA6, AOC1, AREG, BACE2, BASP1, BCL11B, BLVRA, BMP6,
BST2, CALCA, CALD1, CAMKK2, CASP1, CASP10, CCL20, CCN2, CCR5, CD1D, CD2, CD200, CD38, CD3D, CD48, CD7, CDA, CDC42EP3, CDH19, CHI3L1, CIDEC, CILP, CKAP4, CLC, CNN1,
CORO1A, CPS1, CRABP1, CSRP1, CTBP2, CXCL5, CYFIP2, CYP1B1, DDIT4, DEFA5, DEFA6, DEPP1, DES, DNAJC10, DNAJC12, DPEP1, DPYSL3, DUSP6, DYRK3, E2F2, EFNA1, EFNB2, ELK3, ELOVL5, ELOVL6,
EPHB2, FABP1, FABP4, FADS1, FAXDC2, FBP1, FCMR, FGFR1, FHL1, FHL2, FILIP1L, FKBP1B, FSD1, FXYD5, G0S2, GALNT6, GBP2, GEM, GIMAP4, GIMAP5, GIMAP6, GLDC, GLRX, GLS, GPX3,
GSTM3, GTPBP8, GYPC, HDAC2, HES1, ID3, ID4, IER3, IFI6, IFNAR2, IGFBP2, IL17RB, IL1A, IL1B, IL32, IMPA2, INHBA, ISG15, ITGA6, ITSN1, JCHAIN, KCTD12, KIAA0753, KIF5C, KLF10,
KLF7, KLK5, KRT81, L1CAM, LAMC2, LAPTM4B, LCK, LDOC1, LGALS3BP, LGALS4, LIF, LMCD1, LMOD1, LPIN1, LPL, LTA4H, LYPD1, MAP2K6, MARCKS, MCAM, MCL1, MFAP2, MGLL, MMD, MSRB1,
MVP, MYC, MYH11, NES, NFE2, NLGN4X, NPIPB3, NUDT11, OLFM4, OSBPL10, PALLD, PCK1, PDGFRA, PDZK1, PDZK1IP1, PECR, PEG10, PELI2, PFKM, PIM1, PKIG, PLAT, PLCB3, PLIN1, PLN,
PMEPA1, PMM2, PNMA2, POLG2, PPA1, PRDX4, PRELP, PRSS23, PTBP2, PTGIS, QPCT, RAMP1, RBP1, RBP4, REG1A, REG1B, REG3A, RFX5, RGS2, RIMS3, RPS6KA3, SCD, SCG5, SEL1L3, SERPINE1,
SFRP4, SGCE, SLC19A3, SLC25A24, SLC37A4, SMC1A, SMTN, SORBS1, SOX11, SPINK1, SPON1, SST, ST6GAL1, STK17A, STON1, SYNGR3, SYNM, TAGLN2, TES, TFEC, TFF2, TFF3, TFPI2, THBS1, THEMIS2,
TIAM1, TIMP4, TKT, TLR4, TM4SF1, TM4SF20, TM4SF4, TNFAIP3, TNFAIP8, TNFRSF25, TNIP1, TNS1, TSPAN5, TSPAN8, TUBB2B, TXNIP, UBE2L6, UCHL1, VNN1, WWTR1, ZNF586, ZSCAN18
